# Adar1 Crest-Derived Melanocytes Schwann GSE127795 1

Organism: Mus musculus
Source: Enrichr library RNAseq Automatic GEO Signatures Mouse
Set type: genes differentially expressed between conditions of a GEO RNA-seq study

Up-regulated or higher (250):
Ube2l6, Glipr2, Hoxb9, Myd88, Slc7a11, Ptpn2, Tlr3, Smad3, Sesn2, Pxk, Stx11, Isg20, Daxx, Fxyd5, Rhoj, Cited2, Gdnf, Cald1, Map2, Ddit3, C4b, Pcgf5, Pdlim4, Slfn9, Csf1,
Slc6a9, Cebpb, Anxa1, Rin1, Ptx3, Frmd4a, Gm6311, Parp8, Atp10a, Maff, Ccdc9b, Sp100, Pml, Hbegf, Isg15, Rbbp8, Soat2, H2-Q4, Usp25, Plin2, Shisa5, Rigi, Usp18, Axl, Tgif1,
Rps2-ps10, Plscr2, Nfil3, Oas1g, Oasl1, Atf5, Trib1, Plac8, Cxcl1, Ncoa7, Tmem106a, H2-Q7, Btg3, Stc2, Ly6a, Spats2l, Clec2d, Gadd45g, Clca3a1, Znfx1, Tspo, Rnf135, Moxd1, Osmr, Gcnt2,
Junb, Slfn2, Phf11d, Selenow, Tor1aip1, Ifi204, Trim14, Rhoc, Pck2, Csrnp1, Crlf1, Ripk2, Lrrfip1, Ifit2, Ifi211, Cxcl14, Cfb, Pak1, H2-D1, Runx1, Trim12c, Slc7a5, Irf5, Clcf1, Ddx60,
Cxcl9, Tspan4, F3, Hmga1, Mthfd2, Angptl4, Hspa9, AIM1, Socs3, H2-T10, Parp11, Igfbp3, Ly6e, Zc3hav1, Lif, Trim25, Mx2, Rsad2, AW011738, Nmnat2, Rnf114, Sp110, Phlda1, Trim66, Tnfaip3,
Tnfaip8, Ier5l, Smim3, Ptprn, Ifi35, Ca13, Mx1, Lrrc32, Irf7, Bhlhe40, Aftph, Eif2ak2, Slfn8, Thbs2, Ccnd2, Ier2, Cd44, Egr1, Tnfrsf1a, Oas1a, Il17ra, Ascc3, Emp1, Vcam1, Trim56,
Zfp36, Lgals9, Ccl7, Parp12, Rasa4, Cmpk2, Parp14, Tapbp, Gadd45a, Oas3, Aida, H2-Q5, Nars1, Skil, Dhx58, Spon1, Trim21, Tfap2a, Asns, Nrg1, H2-T23, Casp8, Gem, Pnp, Myof,
Runx2, Cacng3, Cd72, Ccl2, Aars1, Casp4, Relb, Bcat1, Pla2g7, Nfkb2, Parp9, Gm8752, Fndc3a, Myo16, Pfkfb4, Birc3, Trabd2b, Ifih1, Cebpd, Arhgef2, Rbm43, Rgs16, Acot7, Pnpt1, Ttc39b,
Ifi203, Gtpbp2, Aldh1l2, Cyp1b1, H2-Q6, Klf10, Thbd, Trim30a, Fosl2, Apod, Kif21b, Otud1, H2-T22, Herc6, Traf2, Adar, Irs2, Rnf213, Arid5a, Arl14ep, Nfkbie, Mitd1, Nmi, Mpeg1, Tagln2,
Ahr, Gadd45b, Tnc, Pdlim7, Ccn1, Ccl5, Zyx, Mlkl, Cxcl10, Eif4ebp1, Ifi213, Plk2, Tnfaip2, H2-K1, Spp1, Clic4, Tnfrsf12a, Vegfa, Arap2, Rps2-ps6, Bcl3, Ifi44, Tbc1d31, Gvin2, Slc7a1

Down-regulated or lower (250):
Aacs, Abat, Abca12, Abca2, Abca8a, Abca8b, AC109138.1, Acaca, Acly, Acss2, Adam10, Adam23, AI464131, Ak3, Aldh2, Amdhd2, Arhgef10, Arvcf, Arxes1, Arxes2, Asrgl1, Atp1a2, Atp8a1, Auts2, Bcam,
Bdh1, Brsk2, Bzw2, Ca11, Cadm1, Carmil3, Carns1, Ccdc74a, Ccser2, Cd9, Celsr1, Celsr2, Cemip2, Cfap410, Chp1, Chp2, Cilk1, Clmn, Cmtm5, Col11a1, Col2a1, Col9a2, Cpe, Cracd, Ctsf,
Cttnbp2, Ctxn1, Cux1, Cyb5a, Cyp39a1, Cyp51, D630003M21Rik, Dhcr24, Dhcr7, Dmd, Dpysl5, Dusp18, Ednrb, Efcc1, Egflam, Eid1, Elovl6, Eps8l2, Evi5l, Faah, Fasn, Fbxl20, Fcgr2b, Fdft1, Fdps,
Fgf1, Fnta, Frem1, Fryl, Fxyd6, Galc, Gamt, Gatm, Glt8d1, Gm4366, Gnai1, Gpc2, Gpd1l, Gpm6b, Gpr137b, Gpr155, Gpr37, Gsdme, H2-DMa, Hmgcr, Hmgcs1, Hs2st1, Hsd17b11, Hsd17b4, Hsd17b7,
Idh1, Idi1, Ids, Insig1, Itgb4, Itih5, Itm2a, Kcnj10, Kcnmb4, Kras, Ldhb, Ldlr, Ldlrad3, Leng8, Lgi1, Lgr4, Lgr5, Lpcat1, Lrrc4b, Lrrc75b, Lrrtm1, Lss, Luzp2, Man1a2, Man2a2,
Marchf8, Mast3, Mblac2, Mboat1, Mboat2, Metrnl, Mical3, Mink1, Mitf, Mlec, Mob3b, Mpzl1, Msmo1, Mthfd2l, Mturn, Mvd, Mvk, Mxd4, Ndrg1, Nek1, Nell2, Nin, Nlgn3, Npc1, Npr3,
Nrep, Nrp2, Nsdhl, Nsmf, Oxct1, Paip2b, Pank3, Papss1, Paqr8, Pccb, Pcmtd1, Pcyox1, Pcyt2, Peli2, Pink1, Plekhg3, Plpp1, Plpp3, Plxdc1, Plxnb3, Pmvk, Pnkd, Podxl2, Prrg3, Reln,
Rflna, Rhobtb3, Rmnd5a, Rnf103, Rnf130, Rnf145, Rnf167, Rnf5, Rogdi, Rps6ka2, S100b, Sc5d, Sccpdh, Scd1, Scd2, Sdk1, Selenoi, Selenop, Sema5a, Sesn1, Sesn3, Sh3gl3, Slc12a2, Slc22a17, Slc25a1,
Slc25a10, Slc25a23, Slc25a35, Slc27a1, Slc36a2, Slc44a1, Slc6a8, Slc7a2, Slc9a6, Slc9a9, Smoc2, Snn, Acat2, Sorbs1, Sorcs1, Sort1, Spag9, Spop, Sqle, Srd5a1, Stard8, Stox2, Tbc1d23, Tecr, Thtpa,
Tjp2, Tkt, Tm7sf2, Tm7sf3, Tmem184c, Tmem50a, Tmem50b, Tmod2, Tnfaip8l1, Trib2, Tspan13, Tspan18, Tubb4a, Ubl3, Uqcrh, Utrn, Vat1l, Vwa1, Wasf1, Wbp1, Wwp1, Ypel2, Ypel3, Zfp579, Zmym3

Study: GSE127795
